Gene set: GSE154649 DOXY 4-5Hrs DUX4 Hs ALMCells
Species: Homo sapiens
Database: Enrichr library Diabetes Perturbations GEO 2022
Study: GSE154649
Set type: genes differentially expressed in disease samples or models against controls
Resource: https://appyters.maayanlab.cloud/#/Gene_Expression_T2D_Signatures

Down-regulated or lower (218):
POLR2J2, PRAMEF14, SLC35E4, GTF2H2C, HEATR5A, SLC25A26, SERTAD1, NEDD4, PNP, PRR23D1, ZNF100, EVA1A, ALKBH8, NUDT6, SHPRH, SH3GL2, COL6A3, MBD3L3, CDK11A, GTF2F1, REC114, ARHGAP18, PHOX2B, POLR3G, NAT14,
ITK, CCDC174, TRIM64B, ATXN1, KIAA1328, ZNF287, MISP, SCRG1, FAM209B, PRAMEF6, ZSCAN4, TRIM43, MEGF9, SFXN2, ATP2B1, RFPL1, HBQ1, PRAMEF8, CD82, GSC, RAD51B, SCN2B, OPHN1, TRIM51, EOMES,
EFCAB11, SMYD4, SNX21, DPPA3, TET2, SLC25A24, GABPA, ATP8A2, PRRG4, ERMN, SRSF8, SPTY2D1, SGK1, ZNHIT6, CXCR4, TNFRSF13C, TBC1D8, MBD3L2, PPARA, KDM4E, PAG1, TRIM49C, SNAI1, PCDHA4, BIRC3,
PRAMEF20, TRNAU1AP, CLK1, ZNF622, HEY2, DENND2C, PSMC3IP, PRAMEF4, KHDC1L, AGPAT1, TSPAN12, PRAMEF9, AP5Z1, TSC22D3, DLC1, HOXB2, NEIL3, RSRP1, ACVR1, STK17B, SMIM10L2B, TRIM49B, TMEM126A, PRAMEF11, ZNF573,
LAMTOR3, MUTYH, DOCK11, ELN, PRAMEF5, RFPL2, NOMO3, PRR23D2, NEURL1, ATF3, CCNA1, ZDHHC15, GPAM, DIO2, SNX27, RFFL, ENC1, PRAMEF15, SIAH1, CYP3A5, ZNF280C, CROT, RIT2, LOX, ANKRD26,
ZNF397, CCNJ, TESK2, TRIM48, C2CD3, DUXA, RBM7, PRR22, NPEPL1, MCM9, PRAMEF2, TSGA10, FAM90A1, EPG5, SGMS1, TMEM187, ZNF217, PRAMEF1, RNF169, RAI1, RBBP6, TMEM175, ZNF595, GALNT18, GNA14,
P2RY1, SLC4A1, SLC16A7, ZNF705A, FBXL6, BRPF3, ATG16L1, HHLA2, ZNF804A, TRIM49D1, MED26, RAF1, TFIP11, CEP295, PCDH17, SLC34A2, DUX4, BMP2K, SMPD4, DBR1, HIVEP1, RNASEH2B, FADS3, PTCHD1, TGFB2,
GAA, CIDEB, KLHDC2, RPS6KA4, TRIM64, PDGFRA, UBE3D, URGCP-MRPS24, LINS1, ITGB8, PRAMEF25, PPP1R9A, MBD3L5, SIPA1L2, LEUTX, PIGF, TRIM49, PLXNB3, GPLD1, CCDC157, MPHOSPH10, CDA, SPAG16, ZC3H13, CENPL,
RHOBTB1, TYMP, SPEG, KLHL28, RFPL4B, RPGRIP1, GPM6A, ZNF296, AHCYL2, PRSS23, POFUT3, YPEL2, MYO1E, RFPL4A, DUSP18, METTL21A, PRAMEF12, TLE1
